Gene set: CRCGN010_HEPG2_24H:E07
Species: Homo sapiens
Database: Harmonizome dataset Carcinogenome Chemical Perturbation Carcinogenicity Signatures
Description: o,o-dimethyl s-[2-(methylamino)-2-oxoethyl] dithiophosphate 20.62 um perturbation at 24 h in HEPG2 (Carcinogenome)
Set type: small molecule perturbation
Association: gene-small molecule perturbation associations by differential expression of gene following small molecule perturbation
Measurement: gene expression by L1000 assay

Increased expression (59):
MAP7, HOXA10, LCN2, RRAGA, ADGRE5, PLSCR1, NR1H2, C2CD2, LPAR2, CSK, CXCL2, PRKCH, SLC25A13, CYCS, SYNE2, E2F2, NOTCH1, OXCT1, P4HTM, SNAP25, HLA-DMA, INSIG1, MICALL1, PPARG, CCNF,
HOXA10-HOXA9, TIMM17B, NOSIP, HERC6, STK10, EPHA3, MMP2, FZD7, ZNF318, PDIA5, PHKG2, HBA1, ETS1, ERMP1, SH3D19, HSPA1A, PIP4K2B, IGFBP3, IKZF1, YES1, CHMP6, SIPA1, TGIF1, CHN1, CXCL3,
GNAI1, HOXA11, NUCB2, PEX11A, EVL, EGF, TIAM1, LOC122526780, PTBP3

Decreased expression (51):
OXA1L, HERPUD1, CCNB2, TLR4, SLC35F2, TARBP1, LOC124907782, CHMP4B, VAT1, TCTN1, ST6GALNAC2, PPP2R5E, ARID5B, NT5DC2, ADI1, ZMIZ1, LDHD, REEP5, MRPS2, WASHC4, TLCD3A, THAP11, CDC20, HEATR1, NVL,
CDC25B, PLEKHJ1, CDPF1, MAPK13, FIS1, IARS2, DNALI1, NGRN, PHKA1, PDLIM1, PKIG, CCL13, ZNF586, AKAP8, GNPAT, PCK2, BTBD1, LAGE3, RRP12, ZC2HC1A, NAT10, CHEK1, DNMT1, USP3, MCOLN1,
LOXL1
